Organism: Homo sapiens
Source: Harmonizome dataset RummaGEO Gene Perturbation Signatures
Set type: gene perturbation
Association: gene-gene perturbation associations by differential expression of genes across RNA-seq samples from NCBI GEO
Measurement: gene expression by RNA-seq

Increased expression (495):
ABCA8, ACSL1, ACTA2, ACTC1, ACTG2, ACTR3, ACVR1C, ADAM23, ADAMTS16, ADAMTS20, ADGRB2, ADGRG4, ADO, AFF2, AGAP6, AGAP9, AKR1E2, ALDH18A1, ALG1L2, ALMS1, ALS2, ANKRD1, ANTXR2, APBA1, APLF,
AQP7, ARFGEF3, ARHGAP15, ARHGAP42, ARHGDIB, ARHGEF35, ARMC10, ASB5, ATAD1, ATM, ATP2C2, ATP5MGL, ATP6V0D2, AZIN2, B3GLCT, BAHCC1, BAIAP2L1, BCS1L, BTAF1, C22orf39, C2CD2L, C3orf52, C4orf54, C5AR1, C5orf63,
C6orf141, CACNA2D1, CADM1, CALD1, CALHM2, CALML4, CALU, CAMK4, CAPRIN2, CARD18, CCDC116, CCN2, CD274, CD69, CD93, CDCA7, CDH22, CDK15, CDK6, CENATAC, CHST2, CIBAR2, CLDN1, CLEC4E, CNRIP1,
COG5, COL13A1, CORO2B, CPAP, CPED1, CRACD, CRACR2A, CREB3L2, CSF2RB, CSGALNACT2, CTAGE8, CTPS1, CXCL8, CXXC4, CYFIP1, CYP2E1, CYTIP, DAAM2-AS1, DCAF5, DCHS2, DDX3Y, DENND3, DGCR8, DGKI, DLX1,
DLX6, DNAH5, DNAJC25, DOCK5, DOCK9, DPP10, DSPP, DTNA, DYNC1I1, DZIP1L, E2F7, EDA2R, EEIG2, EIF1AY, EIF2AK3, ENOX1, ENTHD1, ENTPD7, EOLA1, EPB41L3, EPB41L4B, EPPK1, EREG, ERMN, ERV3-1,
ERVFRD-1, ETFDH, ETS1, EXPH5, F2RL1, F2RL2, F7, FAM50A, FAR2, FASN, FBXO24, FBXO39, FCRL6, FGD2, FGF5, FHL2, FLNA, FNIP2, FOXO1, FRG2C, FRMD6, FRY, GADD45A, GALNT3, GALNT5,
GALNT6, GARIN1B, GAS7, GCSAM, GLIPR1, GOLGA8B, GOLGA8F, GPAM, GPATCH2L, GPC5, GPR75, GPR85, GRAMD2B, GRID1, GRIK4, GRIK5, GRK5, GRTP1, GSTM2, GYPC, H2BC3, H3C7, H4C15, HAUS7, HBD,
HECTD4, HERC2, HLA-G, HOMER2, HPS4, HSPA12A, HTR2B, HTR7, IDS, IFRD1, IGFBP7, IGFBPL1, IKZF3, IL18BP, IL18R1, IL23A, INHBA, INHBB, INPP5A, INSYN2B, INTS6, IRF6, ISM1, ITFG2, ITGA11,
ITPR2, JAM2, JPH2, KCNA2, KCNJ15, KCNMA1, KCNQ5, KCTD7, KDELR3, KDM5D, KDM7A, KDR, KIRREL3, KLHL2, KLRC1, KLRK1, KMT2A, LCK, LCT, LIMK2, LINC02560, LMO7, LONRF3, LPP, LRP12,
LRRC34, LRRC69, LZTR1, MAMDC2, MAMLD1, MAN2A1, MAOA, MAOB, MAP3K4-AS1, MAPK8IP2, MARK1, MARVELD1, MAST4, METAP2, MGAT5, MKI67, MMP21, MOGAT3, MPP4, MSLN, MSRB3, MTHFD2, MTM1, MUC19, MYCBP2,
MYEF2, MYH11, MYH9, MYL1, MYLK2, MYO18B, MYO5A, MYPN, NABP1, NAF1, NANOG, NAV3, NBPF10, NBPF14, NBPF20, NBPF26, NCOR2, NDNF, NEDD4, NEDD9, NEGR1, NELL2, NGF, NHSL2, NIPAL2,
NKX2-1, NKX6-1, NLGN4Y, NLRP3, NOM1, NOPCHAP1, NR0B2, NRG1, NWD2, NYAP2, OAT, ODF2, OPN1SW, OR2A7, OR2B11, OR4K17, OSBPL1A, OSBPL3, OSBPL6, OTOGL, OTUD6B, PAG1, PAXIP1, PCDH12, PCDH9,
PCDHA6, PCDHGA11, PCDHGA5, PCDHGA8, PCSK7, PDCD11, PDE4DIP, PDE8A, PDLIM5, PDZD9, PELI2, PEX26, PGPEP1L, PHETA2, PI4KA, PITHD1, PLAU, PLCL1, PLCL2, PLEKHG1, POGLUT3, POLE4, POLR2J3, POLR3A, POPDC1,
POU2AF1, POU5F1B, PPM1F, PPP1R14C, PPP1R17, PPP4R4, PRDM10, PRKDC, PTCHD4, PTPN20, PTPN7, PTPRE, PTPRN2, PTPRZ1, PTX3, PXDN, QKI, RAB17, RAD54B, RAPGEF2, RAPGEF3, RAPH1, RASSF4, RBM28, RBM46,
RC3H1, RCSD1, RNF150, RPS6KA5, RRM2B, RTL10, SACS, SAMD10, SAMD4A, SAMD5, SAMSN1, SBDS, SCARF2, SCG5, SDC3, SEC14L3, SERPINB5, SETD6, SFRP5, SFXN2, SH3PXD2A, SHISAL1, SKAP1, SLC12A2, SLC13A1,
SLC13A3, SLC1A3, SLC1A4, SLC22A15, SLC26A2, SLC35B4, SLC37A3, SLC7A11, SLC7A2, SLC9A2, SLC9C1, SLCO1B3, SLCO1B3-SLCO1B7, SLFN13, SLIT3, SLITRK2, SMG1, SMIM29, SNX19, SPAG17, SPANXD, SPANXN1, SPATA18, SPATA31H1, SPCS3,
SPDYE16, SPDYE2, SPDYE5, SPOCD1, SPRN, SPRY2, SPRY4, SRSF12, ST8SIA1, STC2, STK32B, STK39, STOM, STYK1, SUSD5, SYT13, SYT15, TACC1, TACR1, TAGLN, TANGO2, TAS2R3, TBC1D31, TBX18, TCEA3,
TCIM, TENM2, TFAP2C, TFCP2, TGFA, TGFB1I1, TIMM23B, TLR4, TMEM131, TMEM156, TMEM185A, TMEM192, TMEM200A, TMEM26, TMEM45B, TMEM47, TMEM71, TMEM81, TMPRSS11D, TMPRSS3, TMTC2, TNF, TNFAIP3, TNFSF8, TNNC1,
TNP2, TNS1, TOP3B, TOX4, TREML2, TRIM55, TRPC3, TRPC4, TSPAN18, TTR, TUBB, TXNRD2, UBE2G2, UFD1, ULK2, UNC5B, USP9Y, UTY, VCL, VEPH1, VKORC1L1, VMA21, VSIG1, WDR91, WEE1,
ZBED2, ZDHHC14, ZDHHC6, ZFP3, ZFY, ZNF185, ZNF202, ZNF22, ZNF250, ZNF275, ZNF394, ZNF43, ZNF432, ZNF469, ZNF485, ZNF521, ZNF577, ZNF665, ZNF789, ZNF850

Gene list: GSE223893_4_v_10_setd2_human
786 0 setd2 wt cell dac100nm renal line clear carcinoma vs 786 0 setd2 ko cell dac100nm renal line clear carcinoma (RummaGEO, )
Study: GSE223893
Link: https://rummageo.com/term-search?q=GSE223893
